Organism: Homo sapiens
Source: Harmonizome dataset Tahoe Therapeutics Tahoe 100M Perturbation Atlas
Set type: drug perturbation
Association: gene-drug perturbation associations by differential expression of gene following drug perturbation
Measurement: gene expression by RNA-seq

Increased expression (100):
EEF2, SRRM2, LAMB3, SET, RPL3, RPL4, EEF1A1, TRIO, PTMA, LOC112694756, MYH9, PRRC2B, NFKBIZ, TXNRD1, MACF1, OGA, RPS12, HNRNPA1, SAMD4A, EIF4B, AKAP12, RPL37A, ARGLU1, ENO1, BHLHE40,
CELF1, PPP2R2A, ACTN1, ASAP1, SPTAN1, KDM5C, ANKRD11, HSPA8, CAMTA1, RPL26, CEP250, HNRNPU, KAT6A, ITPR3, RPL13A, TNIP1, TOMM34, DSCAM, ETS1, YEATS2, CAPRIN2, RPS18, LPP, HIVEP2, RPS17,
RPS3, PRRC2C, NUMA1, PRRC2A, GPR107, EIF3A, FLNA, NONO, MPRIP, NPM1, PGK1, PFKP, CTNND1, AMPD3, ARPC2, KDM3A, CHD7, NCOR2, EWSR1, YWHAE, DIP2C, RPL35, HNRNPH1, HDAC9, CTIF,
ELL2, EIF4H, JUN, CDC42BPA, GIGYF2, RPL11, UBR4, COL27A1, SETX, KLC1, UBE2E1, DIDO1, AFDN, LARGE1, RPS15A, KPNB1, MAP4K4, SEC16A, NAA35, KIF5B, CCNY, EXT1, RPS24, RB1CC1, SMTN

Decreased expression (100):
- PABPC1 (poly(A) binding protein cytoplasmic 1)
- GAPDH (glyceraldehyde-3-phosphate dehydrogenase)
- FRMD6 (FERM domain containing 6)
- IARS1 (isoleucyl-tRNA synthetase 1)
- ZNF438 (zinc finger protein 438)
- NABP1 (nucleic acid binding protein 1)
- MCTP1 (multiple C2 and transmembrane domain containing 1)
- PDIA3 (protein disulfide isomerase family A member 3)
- IMMP2L (inner mitochondrial membrane peptidase subunit 2)
- HMGA1 (high mobility group AT-hook 1)
- SEMA3A (semaphorin 3A)
- HSP90AA1 (heat shock protein 90 alpha family class A member 1)
- HMGA2 (high mobility group AT-hook 2)
- IFI16 (interferon gamma inducible protein 16)
- HSPA5 (heat shock protein family A (Hsp70) member 5)
- NAV3 (neuron navigator 3)
- JMJD1C (jumonji domain containing 1C)
- RAB7A (RAB7A, member RAS oncogene family)
- ABL2 (ABL proto-oncogene 2, non-receptor tyrosine kinase)
- BNC2 (basonuclin zinc finger protein 2)
- RAP1B (RAP1B, member of RAS oncogene family)
- RPL8 (ribosomal protein L8)
- DIAPH3 (diaphanous related formin 3)
- FTL (ferritin light chain)
- ANK2 (ankyrin 2)
- FHIT (fragile histidine triad diadenosine triphosphatase)
- HSP90B1 (heat shock protein 90 beta family member 1)
- MT2A (metallothionein 2A)
- POTEF (POTE ankyrin domain family member F)
- MTAP (methylthioadenosine phosphorylase)
- SP100 (SP100 nuclear body protein)
- ZFP36L1 (ZFP36 like 1 zinc finger CCCH-type)
- NIPBL (NIPBL cohesin loading factor)
- LDHA (lactate dehydrogenase A)
- RBPJ (recombination signal binding protein for immunoglobulin kappa J region)
- ARID4B (AT-rich interaction domain 4B)
- ERBIN (erbb2 interacting protein)
- SMC4 (structural maintenance of chromosomes 4)
- PFN1 (profilin 1)
- MMAB (metabolism of cobalamin associated B)
- OSBPL8 (oxysterol binding protein like 8)
- TTR (transthyretin)
- INTS6 (integrator complex subunit 6)
- LRCH3 (leucine rich repeats and calponin homology domain containing 3)
- MBNL1 (muscleblind like splicing regulator 1)
- BBX (BBX high mobility group box domain containing)
- SLC38A2 (solute carrier family 38 member 2)
- IFRD1 (interferon related developmental regulator 1)
- DIAPH2 (diaphanous related formin 2)
- DENND4A (DENN domain containing 4A)
- CCNL1 (cyclin L1)
- SETD5 (SET domain containing 5)
- LRPPRC (leucine rich pentatricopeptide repeat containing)
- EIF2AK2 (eukaryotic translation initiation factor 2 alpha kinase 2)
- TRAM1 (translocation associated membrane protein 1)
- RAB1A (RAB1A, member RAS oncogene family)
- RYBP (RING1 and YY1 binding protein)
- CPNE3 (copine 3)
- PHLDA1 (pleckstrin homology like domain family A member 1)
- SUPT3H (SPT3 homolog, SAGA and STAGA complex component)
- NFAT5 (nuclear factor of activated T cells 5)
- PIK3C2A (phosphatidylinositol-4-phosphate 3-kinase catalytic subunit type 2 alpha)
- PARD3 (par-3 family cell polarity regulator)
- ACTG1 (actin gamma 1)
- TMEM87A (transmembrane protein 87A)
- NUCKS1 (nuclear casein kinase and cyclin dependent kinase substrate 1)
- RPLP0 (ribosomal protein lateral stalk subunit P0)
- PIAS1 (protein inhibitor of activated STAT 1)
- USP15 (ubiquitin specific peptidase 15)
- DEK (DEK proto-oncogene)
- SGMS2 (sphingomyelin synthase 2)
- NUFIP2 (nuclear FMR1 interacting protein 2)
- MAP1LC3B (microtubule associated protein 1 light chain 3 beta)
- UBA6 (ubiquitin like modifier activating enzyme 6)
- CD68 (CD68 molecule)
- ANXA2 (annexin A2)
- CANX (calnexin)
- C6orf62 (chromosome 6 open reading frame 62)
- TCF12 (transcription factor 12)
- BRWD1 (bromodomain and WD repeat domain containing 1)
- TOR1AIP2 (torsin 1A interacting protein 2)
- P4HB (prolyl 4-hydroxylase subunit beta)
- DLC1 (DLC1 Rho GTPase activating protein)
- WAC (WW domain containing adaptor with coiled-coil)
- VDAC1 (voltage dependent anion channel 1)
- DGKH (diacylglycerol kinase eta)
- AHNAK (AHNAK nucleoprotein)
- RNF19A (ring finger protein 19A, RBR E3 ubiquitin protein ligase)
- CAPZA1 (capping actin protein of muscle Z-line subunit alpha 1)
- PPP1R9A (protein phosphatase 1 regulatory subunit 9A)
- ZNF292 (zinc finger protein 292)
- SPDYA (speedy/RINGO cell cycle regulator family member A)
- SEPTIN11 (septin 11)
- DYRK1A (dual specificity tyrosine phosphorylation regulated kinase 1A)
- MYRFL (myelin regulatory factor like)
- RICTOR (RPTOR independent companion of MTOR complex 2)
- S100A10 (S100 calcium binding protein A10)
- RPS23 (ribosomal protein S23)
- SDCBP (syndecan binding protein)
- AKAP9 (A-kinase anchoring protein 9)

Gene set: Fumaric acid_RKO
Fumaric acid perturbation in RKO cell line (Tahoe Therapeutics)
